Organism: Homo sapiens
Source: Harmonizome dataset LINCS L1000 CMAP Signatures of Differentially Expressed Genes for Small Molecules
Set type: small molecule perturbation
Association: gene-small molecule associations by differential expression of gene following small molecule perturbation
Measurement: gene expression by L1000 assay

Increased expression (107):
1060P11.3, ABHD4, ADM, ALDH1A2, ANKRD11, ANO1, ARG2, ARMCX3, ASNS, ATF3, AZU1, BAG3, BEX4, BMP4, BSDC1, CA2, CALB1, CD40, CHAC1, CHORDC1, COTL1, CSGALNACT2, CSRP2, CYP1B1, DDIT3,
DDIT4, DENND1B, DNAJB1, DNAJB4, DUSP1, EIF5, EIF5A, EPB41L3, FABP4, FHL2, FLT1, FN1, FOXF2, FTH1, G0S2, GABARAPL1, GADD45A, GADD45B, GARS1, GPR137B, GRB10, GULP1, HBB, HBP1, HMOX1,
HOXB2, HSP90AB1, HSPA1A, HSPA6, HSPD1, HSPH1, IFRD1, IGFBP2, IGFBP5, ITPR1, JCAD, JUN, KCTD5, LDLRAD4, LGALS8, MAFF, MAP1LC3B, MAP3K7, MDK, MLLT11, NIBAN1, NOTCH1, NQO1, NR4A2, PCK2,
PFKFB3, PLCL1, PPP1R15A, PSAP, PSD3, QKI, RGCC, RPS4Y1, RTN1, SAT1, SFRP4, SHMT2, SLC27A3, SLC5A3, SLC75A1, SLC7A11, SPOCK1, SULF1, SULT1A1, TFAP2A, THBS1, TLE4, TMSB15A, TPD52L1, TRIM36,
TUBB2A, TXNRD1, UCHL1, UFD1, ZEB2, ZFPM2, ZNF586

Decreased expression (95):
ACP6 AHNAK2 AMD1 ANXA6 ARL6IP5 ATP2B4 ATP5MC1 AURKA B3GNT1 BAG2 BTN3A2 C1S C3 CCDC85B CCNA2 CCND1 CCNF CD59 CDKN1B CENPA CHI3L2 COX11 CTSC CXCL14 CYP3A5
DAG1 DLGAP5 FABP7 FAM30A GBP2 H2BC12 HDAC9 HOPX HPGD IFITM1 IFITM2 IFITM3 IGFBP4 IGHM IMPDH2 KIF20A KPNA2 KRT1 KRT23 LAMC1 LAPTM4B LGALS3BP LRP10 MAGEA3 MAGEA6
MARCKS MRPL57 MYC NDUFA3 NGRN NME1 NNMT NOP16 PA2G4 PAX5 PEBP1 PI3 PIP4K2B PIP5K1B PITPNC1 PLAC8 PLK1 PON2 PPA1 PRDX2 PRDX4 PRSS23 PSMB8 RBPMS RPIA
RPL31 RPL36 RPS26 RRS1 SATB2 SCEL SELENOP SERPINF1 SLC1A1 SLC5A6 SLPI SOX9 SPRY2 TARBP1 TJP2 TM4SF1 TMEM147 TNC UPK1B WDR12

Gene list: BRD-K88510285_B675700.cdx_AGS_6.0_h_0.04_um
